Gene list: CPC002 VCAP 6H-trichostatin a-10.0
Species: Homo sapiens
Database: Enrichr library LINCS L1000 Chem Pert
Set type: genes differentially expressed after treatment with a drug or compound
Resource: https://clue.io/

Up-regulated or higher (87):
A4GALT ABCA5 ADH5 AGTR1 AHCYL2 AKR1C3 ANKRA2 APOE ARHGAP33 ARHGAP35 ARL4C ASIC2 ATG10 AURKA BCAP29 BCKDHB BCL7C BEST2 C1orf35 CCDC144A CCKBR CCNA1 CCNA2 CCT8 CD93
CDK10 CDO1 CEP164 CEP85 CHMP6 CNOT4 DCLK1 DECR2 DPM3 DUOX2 E2F3 ECEL1 EDA EN1 EPB41L1 EPHA3 EPS8L1 ETF1 FCGR2C FOXC2 FUT6 GPAA1 GRB7 HSPH1 ICAM2
IL17RB KANSL2 KCTD14 KHDRBS3 LAMB4 LAP3 LDHC LGALS4 MAP3K4 MRPL24 NABP1 NEU2 NFIB NOTCH1 NPEPL1 NRTN NUBP2 PAGR1 PIN1P1 PLS1 PPIL2 PPP1R14B PRY PTPRC RASA1
REEP4 SLC26A1 SRCAP STUM TCP10L3 TMEM97 TMT1A USP22 WASHC3 ZFAND5 ZNF329 ZNF586

Down-regulated or lower (68):
- AGK (acylglycerol kinase)
- AKT1 (AKT serine/threonine kinase 1)
- APOBEC3G (apolipoprotein B mRNA editing enzyme catalytic subunit 3G)
- APOC4 (apolipoprotein C4)
- ARHGAP25 (Rho GTPase activating protein 25)
- ARHGAP35 (Rho GTPase activating protein 35)
- ARID4B (AT-rich interaction domain 4B)
- ASB1 (ankyrin repeat and SOCS box containing 1)
- ASGR1 (asialoglycoprotein receptor 1)
- ASGR2 (asialoglycoprotein receptor 2)
- ASPN (asporin)
- ATP2C1 (ATPase secretory pathway Ca2+ transporting 1)
- AUP1 (AUP1 lipid droplet regulating VLDL assembly factor)
- BAD (BCL2 associated agonist of cell death)
- BAZ2A (bromodomain adjacent to zinc finger domain 2A)
- CADM4 (cell adhesion molecule 4)
- CAMK2G (calcium/calmodulin dependent protein kinase II gamma)
- CASP3 (caspase 3)
- CDKN2D (cyclin dependent kinase inhibitor 2D)
- CHCHD7 (coiled-coil-helix-coiled-coil-helix domain containing 7)
- CHD3 (chromodomain helicase DNA binding protein 3)
- CROCC (ciliary rootlet coiled-coil, rootletin)
- CSPG5 (chondroitin sulfate proteoglycan 5)
- CSTF1 (cleavage stimulation factor subunit 1)
- CTNND1 (catenin delta 1)
- CYP2A7P1 (cytochrome P450 family 2 subfamily A member 7 pseudogene 1)
- DAXX (death domain associated protein)
- DMAC2L (distal membrane arm assembly component 2 like)
- DSP (desmoplakin)
- EED (embryonic ectoderm development)
- EEF1G (eukaryotic translation elongation factor 1 gamma)
- EFCAB14 (EF-hand calcium binding domain 14)
- EID1 (EP300 interacting inhibitor of differentiation 1)
- EIF3G (eukaryotic translation initiation factor 3 subunit G)
- EIF5A (eukaryotic translation initiation factor 5A)
- ELK4 (ETS transcription factor ELK4)
- ESS2 (ess-2 spliceosome associated protein)
- FKBP4 (FKBP prolyl isomerase 4)
- GFPT1 (glutamine--fructose-6-phosphate transaminase 1)
- GGCX (gamma-glutamyl carboxylase)
- GPR161 (G protein-coupled receptor 161)
- HLA-DMA (major histocompatibility complex, class II, DM alpha)
- HMG20B (high mobility group 20B)
- LINC00652 (long independently transcribed non-coding RNA 652)
- LINC01565 (long independently transcribed non-coding RNA 1565)
- LYRM1 (LYR motif containing 1)
- METRN (meteorin, glial cell differentiation regulator)
- MYL9 (myosin light chain 9)
- NAV2 (neuron navigator 2)
- NRIP1 (nuclear receptor interacting protein 1)
- NUP93 (nucleoporin 93)
- OXA1L (OXA1L mitochondrial inner membrane insertase)
- OXCT1 (3-oxoacid CoA-transferase 1)
- P3H2 (prolyl 3-hydroxylase 2)
- PDE4DIP (phosphodiesterase 4D interacting protein)
- PHC1 (polyhomeotic homolog 1)
- PIGB (phosphatidylinositol glycan anchor biosynthesis class B)
- PMM2 (phosphomannomutase 2)
- RECK (reversion inducing cysteine rich protein with kazal motifs)
- RFX5 (regulatory factor X5)
- SCAND1 (SCAN domain containing 1)
- SHB (SH2 domain containing adaptor protein B)
- SMNDC1 (survival motor neuron domain containing 1)
- SNTB2 (syntrophin beta 2)
- SPTAN1 (spectrin alpha, non-erythrocytic 1)
- TIMM17B (translocase of inner mitochondrial membrane 17B)
- TPD52L2 (TPD52 like 2)
- TUBB6 (tubulin beta 6 class V)
